Organism: Mus musculus
Source: Enrichr library HDSigDB Mouse 2021
Set type: gene signatures collected for Huntington's disease research
Resource: https://www.hdinhd.org/

Genes (25):
- Tpd52l1 (tumor protein D52-like 1)
- Cnpy4 (canopy FGF signaling regulator 4)
- Fundc2 (FUN14 domain containing 2)
- Gpnmb (glycoprotein (transmembrane) nmb)
- Prmt8 (protein arginine N-methyltransferase 8)
- Atg9b (autophagy related 9B)
- Slc12a4 (solute carrier family 12, member 4)
- Arhgef4 (Rho guanine nucleotide exchange factor 4)
- Isl1 (ISL1 transcription factor, LIM/homeodomain)
- Coq8b (coenzyme Q8B)
- Atg9a (autophagy related 9A)
- Cpz (carboxypeptidase Z)
- Col25a1 (collagen, type XXV, alpha 1)
- Slc4a8 (solute carrier family 4 (anion exchanger), member 8)
- Tex10 (testis expressed gene 10)
- Aatf (apoptosis antagonizing transcription factor)
- Plcl1 (phospholipase C-like 1)
- Kcnq5 (potassium voltage-gated channel, subfamily Q, member 5)
- Ttc39c (tetratricopeptide repeat domain 39C)
- Flcn (folliculin)
- Igsf5 (immunoglobulin superfamily, member 5)
- Slc4a10 (solute carrier family 4, sodium bicarbonate cotransporter-like, member 10)
- Nova2 (NOVA alternative splicing regulator 2)
- Blnk (B cell linker)
- Lrp11 (low density lipoprotein receptor-related protein 11)

Gene set: HD-specific Set Of Genes (Cluster 9) PMID28499347
Study: PMID:28499347
